MGS1060 Murine C2C12 myotube 48h diff v 0h diff GSE16992
Mus musculus, Enrichr library SysMyo Muscle Gene Sets

Study: GSE16992
Set type: genes differentially expressed in disease samples or models against controls
Resource: http://sys-myo.rhcloud.com/

Down-regulated or lower (158):
6720427I07Rik, Acadm, Ackr3, Adam10, Adgrl2, AIM1, Aldh2, Alox5ap, Ampd3, Ankrd28, Anxa4, Apaf1, Aqp1, Arsj, AW549877, BC023829, Bclaf3, Blnk, Bltp3b, Brinp3, Ca13, Ca2, Ca3, Caap1, Casp8ap2,
Ccnd1, Ccp110, Cd109, Cd34, Cd9, Cdca7l, Cfh, Clmp, Cpt1a, Cxcl1, Dab2, Dhx40, Diaph2, Dkk3, Dnm3os, Dock9, Dpy19l4, Ebf1, Echs1, Eea1, Elf1, Emb, Eml3, Eps8, Ermp1,
F3, Fam20c, Fam76b, Foxc1, Foxred2, Gas1, Gas2, Glb1, Glmp, Glrx, Gpbp1, Gstm1, Gulp1, Hacd4, Hcfc1r1, Hexb, Hmga2, Htra1, Dap, Id1, Ifitm1, Ifitm3, Ift80, Il1rn, Lgals3,
Loxl3, Lrp12, Ltc4s, Lxn, Lysmd3, Maf, Magi3, Man1a, Mapre2, Mcub, Mgst2, Mmd, Ncapg2, Nedd4, Nfib, Nfkbia, Nipa1, Npat, Nrp2, Id3, Pbx1, Pcdh19, Pcolce, Peg3, Phax,
Pik3ip1, Pik3r1, Pir, Plekha5, Plpp3, Pnn, Prcp, Prkar2b, Pros1, Psip1, Ptgs1, Ptpn22, Pmp22, Pxylp1, Rai14, Rbbp9, Rbm39, Rgs2, Rnd3, Ro60, Robo1, Samtor, Sash1, Sesn1, Sgms2,
Sgpp1, Shox2, Shroom4, Slc1a3, Slc30a4, Slc38a6, Snai2, Sp3, Spon2, Sri, Steap2, Sulf2, Suz12, Tafa5, Tcp11l2, Tiam2, Tlr2, Trim2, Trps1, Tshz3, Unc119, Unc5c, Usp33, Vsig10, Vwa5a,
Washc5, Zcchc24, Zfhx4, Zfp503, Zfpm2, Zic1, Zscan26, Zyx
